Organism: Homo sapiens
Source: Harmonizome dataset LINCS L1000 CMAP CRISPR Knockout Consensus Signatures
Set type: gene perturbation
Association: gene-gene associations by differential expression of gene A following perturbation of gene B
Measurement: gene expression by L1000 assay

Increased expression (250):
CASP10, NBPF10, NELL2, GNAS, XIC, WT1, CPE, PRKCA, ADGRG2, HACD3, NDFIP1, YES1, ANKS1B, ID4, ADD3, PEG10, CLIC5, LCP1, ATAD2, ALDH5A1, TGFBR3, PTN, CSGALNACT1, SELENOP, NOTCH2NLA,
NSG1, TFPI2, TGOLN2, FNDC3A, SOX11, MACF1, PIEZO1, KRT14, TNS1, DIRAS3, STK10, SNAP25, SLC35E2B, CD40, RHOBTB3, SIRT3, MT1M, ARG2, EMP2, PBX3, WNK1, DHRS2, SCGB1A1, SST, IL13RA2,
PDZD2, PCSK1, PPBP, APOA1, CAMSAP2, ZMIZ1, ZBTB20, CD99, B4GALT6, OBSL1, COL1A2, FABP4, GREB1, FBXO21, ARNT2, CNN3, IL27RA, CREB3L2, CS, NOTCH2, SPOCK2, SCN3A, MYBL1, TTC3, NVL,
SUSD4, FASN, WWC3, LAMP3, NKX2-1, TXNIP, ZBTB16, PELI1, HDGF, BEX3, PTP4A3, IFI16, COL6A2, SCARB2, IPO9, GCG, UCHL1, ID1, ZNF331, LTA4H, APLP2, ALB, DENND1B, ORC1, USP6NL,
KPNB1, BTG3, SMARCA1, SPRY1, RTN4, INAVA, RGCC, TMT1A, CYP4B1, PPP2CB, H1-10, WDR26, FKBP4, ANP32A, PLCXD1, ETS2, B4GALT5, ANGPT1, PCSK1N, FGG, EIF5A, LRP8, AUTS2, FOLR1, MEIS2,
KDELR1, ADARB1, COL6A1, NUCKS1, UBA6, GAS2, ZFP36L2, TGFB1, PRKAR1A, FGF14, LYPD1, TAGLN3, AQP3, NEMP1, EIF1AY, IFRD2, NDNF, GPC3, SMARCC2, ASPM, EXOC7, LINC00623, MARCHF6, TCERG1, PITX3,
SMC3, PTPN4, TENT4A, NUP160, CBX5, HACD2, TUT4, HNRNPH3, SFTPD, IARS2, TMEM255A, SON, CACNA2D2, OPN3, GTF2I, BEX1, BLTP2, SLC35G2, NDC80, ELMO1, LEPROT, DPYD, GIMAP6, CDKN1B, PLA2G1B,
HAS2, CAV1, SPRED2, CRABP2, ZNF148, LSM5, ESYT1, BCAT2, DUSP6, SUSD5, IDH1, DNAJA3, SPON1, CLGN, NIT1, ZEB1, MATN2, KRT5, RNF144A, SPRY2, TUSC3, KLK5, PEG3, HMGB1, TARP,
PLA2G4A, SELENBP1, MSLN, PEA15, RBMS1, RREB1, HMGN3, CAPRIN1, TNPO2, RCN2, ISOC1, TNKS, PAPSS2, CD74, SFTPB, PPP2R5E, SOX13, BUB1, NCOA3, SCG5, AHNAK, PHIP, HNRNPA3, SRSF1, SHC1,
TSC22D1, SEC14L1, KLF3-AS1, LARP1, ATN1, SH3BGRL3, SV2A, BMP2, TM4SF1, ITGA6, ADAR, ABCC4, EIF4G1, LPAR6, TFPI, HCRT, TBC1D31, CAPN15, GSE1, RERE, PCBP1, RNPS1, SOS1, LAPTM4A, CALML3

Decreased expression (250):
PCNA, S100P, AGR2, TCN1, TFF3, TFF1, BIK, FXYD3, CXCL14, LTF, ACKR3, CTSH, LYZ, NNMT, SERPINB5, AOC1, TSPAN1, TBC1D8, S100A8, TCIM, ABCG1, CLEC11A, BAG3, VCAM1, TOX3,
PLAAT3, CRIP1, AMIGO2, RAMP1, CEACAM5, BCL2A1, LAMP5, AK4, STK39, GALNT7, RGS10, MYBPC1, EGLN3, SPATS2L, TSPAN13, BASP1, HPRT1, THBS1, PLBD1, TUFT1, GPX1, CD58, SERPINF1, MAN1C1, BIRC3,
RAI14, ELF5, PSCA, CEACAM6, ATG3, HTATIP2, UGCG, BAMBI, MUC5B, CAPN3, MB, TRPM4, MS4A6A, CEL, FUCA1, SLC25A13, TMPRSS4, SLC12A2, CDK2AP2, TNFAIP2, VCAN, HEPH, EZR, BLNK, ARMCX6,
S100A9, CD14, VNN1, ZMAT3, RASSF2, RHOB, MTERF3, NCALD, MITF, NAT1, H2AC25, GMDS, DACT1, HILPDA, DACH1, ZNHIT1, ECM1, BBLN, SULT1C2, MLF1, C1QTNF3, SLC2A10, MS4A4A, PCSK6, IDH2,
IL1RN, MEF2C, CXCL5, TPD52L1, NXT2, SNRPB, LSM7, OLFML2B, HSPA6, SPOCK1, GADD45G, COMP, CKS2, MFAP5, TRIAP1, RGS1, PLOD2, PHLDA2, STXBP2, ISG15, CYBA, ACTN1, RBKS, PTGES, PROM1,
CILP, SPINT2, ASPN, CST3, MARCHF3, LIMK2, SOX4, NANS, TPD52L2, COX7A1, HTR2B, TACSTD2, STOM, TSPO, ARPC4, PPP1CA, PLTP, KRT7, LSR, DERA, AHNAK2, TXNDC9, THBS2, EFEMP1, SLC27A2,
LOXL2, GADD45B, ICA1, PLPP2, HSPA1A, LY86, PIN1, CDH1, FA2H, RARRES1, SMPDL3A, MFAP3L, KRT23, CHAC1, SUGCT, TMEM176B, HMGCS2, ACTA1, PDLIM1, CDH3, KCNE4, ANXA5, PLCB4, SMCO4, AMACR,
GINS2, CCL19, DDIT4, LDB3, FEZ1, LPAR1, SAMSN1, GRAMD2B, KIAA0930, PWP1, CP, KCNN4, CRYL1, ABCA1, GSTZ1, EEF1D, EVI2A, PADI2, ELF3, IRF8, FCGR2A, TMEM176A, GREM1, ACOT9, PLAU,
BUD31, EAF2, OSBPL1A, BZW2, SERPINB6, TOB1, MLPH, SNX11, DIPK1A, POLDIP2, MID1, MMP9, FAM162A, RPS4Y1, SCGB2A2, RELB, PRPS2, COL10A1, ITGB4, CNN1, TNC, GATA3, MYL1, IER5, EOLA2,
RAB40B, RFK, HCLS1, MUC5AC, AHR, CXCL13, CGRRF1, DNAJC15, BATF, SLN, PLPP1, GPR137B, SERPINB9, ARID4B, NFKB1, COG7, SFRP4, TNNT1, PCLAF, GPX4, BHMT, GLT8D1, CORO1B, EVL, FKBP10

Set: GIMAP7
GTPase, IMAP family member 7. This gene encodes a protein belonging to the GTP-binding superfamily and to the immuno-associated nucleotide (IAN) subfamily of nucleotide-binding proteins. In humans, the IAN subfamily genes are located in a cluster at 7q36.1. [provided by RefSeq, Jul 2008] (NCBI Entrez Gene Database, 168537)
Link: https://ncbi.nlm.nih.gov/gene/168537
